Set: OAS1
Species: Homo sapiens
Database: Harmonizome dataset LINCS L1000 CMAP CRISPR Knockout Consensus Signatures
Description: 2'-5'-oligoadenylate synthetase 1, 40/46kDa. This gene encodes a member of the 2-5A synthetase family, essential proteins involved in the innate immune response to viral infection. The encoded protein is induced by interferons and uses adenosine triphosphate in 2'-specific nucleotidyl transfer reactions to synthesize 2',5'-oligoadenylates (2-5As). These molecules activate latent RNase L, which results in viral RNA degradation and the inhibition of viral replication. The three known members of this gene family are located in a cluster on chromosome 12. Mutations in this gene have been associated with host susceptibility to viral infection. Alternatively spliced transcript variants encoding different isoforms have been described. [provided by RefSeq, Jul 2008] (NCBI Entrez Gene Database, 4938)
Link: https://ncbi.nlm.nih.gov/gene/4938
Set type: gene perturbation
Association: gene-gene associations by differential expression of gene A following perturbation of gene B
Measurement: gene expression by L1000 assay

Increased expression (249):
PROM1, RARRES1, COBL, XPO7, SPRED2, TNFAIP3, PTPRD, MAP7, APOD, CREB3L2, TGM2, WDR7, CHP1, LGALS3BP, IKBKE, SFRP1, ZBTB18, LRIG1, MBD1, CXCL1, MYB, LCN2, ZDHHC6, CXCL8, GABRP,
SFTPA2, MGP, TNFRSF10B, SORBS2, NAV3, CYBA, TARP, ALDH1A3, CNTN1, TRIP6, SCGB1A1, MSRB2, ASCL1, SVIL, BAZ2B, SYNM, CNOT4, RBPMS, LAMC2, COL9A3, IER3, NPY, ABHD2, MTUS1, RCAN1,
BPIFA1, SYNE1, TJP2, MSMB, LTF, IRS2, SMARCA2, SLC12A2, PADI2, RNF167, BCL7B, F3, GALNT7, ASXL2, TGFBR2, ZBTB38, H1-0, NAV2, COG7, GSN, ADD3, FOSB, DDAH1, PLAT, TACC2,
LIPG, NPC2, CSRP1, ALCAM, AGR2, SERPINA3, BIN1, ADAMTS1, SPATS2L, ALDH2, AK1, TIMM22, NFIB, M6PR, SRPX, OLFM4, SERPINB6, AP2B1, TPCN1, MGLL, FAM107A, LGALS9, UPF3A, PPP2R2A, COL4A6,
SLC44A4, SLC5A6, WFDC2, RGS5, MYO5C, ZBTB16, CELF2, MAN1C1, ATP8B1, TMPRSS2, AZU1, COX15, SPRY2, RPS4Y1, PIGR, OXA1L, TNIP1, LIF, GPX1, RABGAP1L, BTG2, MSLN, GDF15, NARS1, TMC5,
TMOD1, MS4A6A, DNMBP, SNAP25, STC1, ATP2A2, PLEKHB1, TRIP12, SCG5, SELENOW, MAGED1, MUC4, TOB2, TCN1, SLC15A2, PDE4D, MELK, CXCL2, BUB3, NR2F2, PXDN, PTPRN2, TIMP4, FABP7, TFF1,
BSPRY, IGF2BP2, MAP3K5, FMO2, ATP1A2, TADA2A, STK26, SLC35D2, SLC18A1, PTCH1, CEBPD, SHOC2, ABL1, KHDRBS3, TESC, NFKB1, GLIPR1, SLC25A12, TSPAN1, TFPI2, CDC20, TAOK3, NBL1, AMPD3, S100A11,
NEK9, EHF, SLC6A14, GPRC5A, TRRAP, TNIK, SCARA3, LAT2, COPS7A, UGCG, KDSR, UNC13B, SPRY4, CHGB, GALNT3, MX1, TOR1AIP1, TTC39A, CPM, CTR9, C3, CERS6, OGA, PSME4, TRIM22,
NIPAL3, PER2, ANO1, TFF3, CAPG, CAB39, TACSTD2, PLAAT4, RRAGA, MBL2, NCBP1, YLPM1, FBXW4, NPIPB3, CD74, GALC, NBN, VGLL4, AFF1, PRTN3, NFAT5, GPD1L, CDKN2A, FGF1, ATP6V0E2,
MYOF, BAHCC1, CRELD2, FUCA1, MYL6B, ALDH9A1, LDB3, LYN, MLXIP, CNPY3, UBAP2, RAB5B, DNAJC12, GALNT1, SLC19A2, ENTPD4, BMP4, ERMP1, SHTN1, VWA5A, ZNF160, ALDH3B1, PLAUR, CD81

Decreased expression (250):
DNAJA3, HPGD, CLEC2B, S100A9, CXCL14, CA2, SLC6A8, FABP4, CHI3L1, S100A8, SSBP2, GJA1, SCGB1D2, CD40, ARNT2, MMP9, PPBP, RARRES2, DMTF1, HBB, NQO2, AKAP8, SLC16A1, FRZB, TMEM45A,
THY1, EGLN3, PLIN2, ORC1, ZNF395, TWIST1, GNG11, ADM, PTGER3, HILPDA, ADIRF, LEF1, SCGB2A2, COL10A1, TMSB15A, MYBL1, COMP, RASGRP1, CADM1, XIC, ASPN, ESR1, EEF1A2, NUSAP1, CHN1,
NMU, NELL2, SST, SNAI2, CD52, TFRC, LOX, PCSK6, SYNGR3, CD36, TFAP2A, AKR1C3, S100A7, TLE1, NTS, DSP, CXCL10, CLC, EMX2, TBC1D9, HS2ST1, BRD4, PCK1, TMEM70, DCN,
CTSK, TGFB1, CYTIP, MECOM, CAV1, AMIGO2, SNX10, MMP11, AURKB, TSPAN13, HOPX, GCH1, FGG, SEMA3C, LRRC15, COL11A1, G0S2, PLEKHM1, AEBP1, LTB, APOA1, DENND1B, PLA2G4A, SPP1, CXCL9,
S100A12, CASP8, COL5A2, NTAN1, RADX, COXFA4L2, VCAM1, COL3A1, EGFL6, CALML5, SEMA6A, FTH1, APOB, TENT4A, AQP9, NRGN, NPTX2, RIPOR2, PTPRC, SLC38A2, EEF1E1, FGFR2, IFNAR1, CPE, COL18A1,
TRIB3, RGS13, DNMT3A, PKP2, OLFM1, CIAO3, E2F5, ADH1B, RRS1, ASS1, TAGLN, MAGEA3, C1orf115, POGLUT2, SPRR1B, MRPS12, GNAI1, KLK8, NPL, PLBD1, AIM2, SLCO4A1, IMPA2, ABHD3, KRT16,
STON1, ID2, TNNT1, TDP2, PPP1R3C, S100A2, FLT1, GPNMB, FABP6, CYB5A, FCN1, CXADR, PGRMC2, GAS2L1, MMP19, ERAP1, ACOT13, CLTB, INHBB, KLK5, FKBP1B, CTSF, LYZ, FZD5, FZD10,
ETFA, FCGR2B, PRKD1, ZNF217, UGT2B28, FAM162A, PSMF1, BANK1, SLC3A1, NFATC3, DUSP11, NR1H4, MFAP5, VPS72, LGALS2, CSF2RB, BTG3, MAP3K7CL, STC2, NIT1, FKBP4, EZR, CEBPA, EDNRB, PTH2R,
MMP2, PTGER4, MMD, HEBP2, NMT2, EXT1, MYL9, SPRR1A, MARCHF1, CRIM1, WT1, PSMA6, RBMS1, CCN3, PLCB1, BANP, MDFIC, BSG, HEPH, CHAC1, HK2, PSAT1, PEX2, OIP5, KLF11,
DCTPP1, HSPA2, RNASE1, ALOX5, CCNG2, PSMD4, ID1, IGFBP2, WTAP, HSD17B2, FASTKD3, CCNB1, NR2F6, STAT4, UXT, SCGB2A1, MCUB, ADA, CLIC5, ZNF415, PLXNC1, GPR143, FGB, VCPKMT, THOC6
